# GSE182680,GSE182683 7 V 3 DEXAMETHASONE HUMAN

Organism: Homo sapiens
Source: Enrichr library RummaGEO DrugPerturbations 2025
Set type: genes differentially expressed after treatment with a drug or compound
Resource: https://rummageo.com/

Up-regulated or higher (990):
OFD1, ZNF549, C3orf18, MLXIP, KMT2C, TMEM156, TDRP, PTK2B, RASSF3, RIMBP2, ZNF66, PCDHB4, MMAB, CCDC88B, OS9, INSR, SLC11A2, STAT5B, ETS2, ZNF831, OSBPL5, HLA-B, HECTD4, TIRAP, INTU,
DDX5, SPACA9, XPNPEP2, OXR1, SPTBN2, HEMK1, ARFGAP3, ZNF718, SP140L, RIGI, PLPP6, PHACTR1, RAB4A, CASP1, EEPD1, MYO1B, QRICH2, MED28, CRYGN, APOBEC3G, PLAC8, MAP3K12, ZBTB25, S1PR1, SEC14L2,
LRRC37A2, F2R, PLCL2, SAT2, DCHS1, CTSH, POU2F2, RGS10, BLTP1, ITGA6, STX2, ZNF154, NEDD9, SORL1, ZNF84, ZBED6, SLAMF1, SMIM24, PABPC1, TNRC6B, SERINC5, VPS13C, ERV3-1, IFT172, FAM110A,
KAT6B, MCF2L, CREB3L2, AMPD3, NPIPB2, GTF2IRD2B, PDE1B, RNF130, CYP20A1, FBLN2, GSC, ZNF862, ASIC1, CELF6, ZNF540, CCRL2, LPIN1, SAMSN1, NLRP14, TMEM63A, GIT2, PARP15, DSCAM, EPSTI1, RASSF4,
GCSAM, PPFIA4, RAPGEF2, IL22RA1, DPYD, ERICH1, SLC40A1, TPM2, CFAP54, ZNF329, MED13L, TMEM45A, WASHC2C, PHYKPL, SOCS1, LRRC69, MPZ, ITGA2, ACSL5, KLF9, ARL17B, ZNF700, FBXW8, EHD3, RASGRP3,
MEAK7, FAM90A11, RALGPS1, FAAH2, ERP29, ZNF492, RDH13, PLEC, PRUNE2, ICA1L, FZD6, NLRP4, LSAMP, ST6GAL1, WDSUB1, NID2, USP9Y, TOX, PTGIS, PPM1K, LY9, DGKA, SLFN13, VPS33A, GLUL,
GIMAP2, TCIRG1, TRIM5, NPIPB5, TNRC6C, TAOK3, PTGER2, NKAIN3, RCAN3, MSL2, CELF2, ARRDC3, IRAK4, GM2A, TAL1, CPLANE1, ZNF585A, PLEKHG4, USF3, GPCPD1, NPHP3, TRERF1, TC2N, TCAF2, SLC27A3,
WDR19, CRAT, PDXK, IL12RB1, PXDN, ITPR2, NFILZ, ATXN1, RDH5, CES3, STIM1, GUCY2D, OAS1, TLE3, ABCA7, SLC25A44, SP100, INSIG1, NAIP, VPS13B, KDM7A, PFKFB2, ABLIM1, CCDC146, PHC1,
SAMD12, ZNF615, KLHL3, CPNE2, TAMALIN, TSC22D3, RNFT2, APOBEC3H, GCA, ZNF440, CFH, GRAMD2A, CREBRF, UTRN, RNF144A, INTS6L, SLC35F3, AMOT, BIN1, SCN8A, TRPM2, OR9H1, OPHN1, ZNF268, ZNF391,
RGPD2, PRKCB, HDAC7, FUOM, FBXO32, TMBIM1, KCNJ11, RIMS3, PMP22, LAIR1, ITK, BCL2L11, BOD1L1, APOBEC3C, KIAA0040, TBC1D3K, VAV3, TNFSF10, ZC3HAV1, BTN3A1, MYT1L, SLC18A2, MFSD6, N4BP3, STAT4,
LETMD1, TMEM200A, C6orf89, EPB41L2, STING1, CFLAR, EDEM1, GOLGA3, CD248, TRIM6-TRIM34, RSAD2, ZNF490, ZNF655, P2RY10, POC1B, NAA40, RGS9BP, MAPK13, KANK1, PIK3C2B, FAM110C, ATP8B1, COLQ, CD244, OGT,
TESPA1, NPIPB7, PCNX2, NCAPG, MSL3B, SNX19, PSMA8, SMIM3, ZNF91, FYCO1, KLLN, GNS, ZNF44, DMD, ATF7IP2, ZNF701, TANK, GABARAPL1, SMARCC2, DPP4, CTSO, RGPD1, AFF3, TMEM132D, TRANK1,
VIPR2, VEGFC, DHX58, SMIM20, L3MBTL1, TMEM163, ZNF587, TSKS, FHIT, ACSL1, MYOM2, TUSC3, PTPRE, TBC1D4, SLC9A9, ELF4, P2RX1, RBMS2, ZKSCAN1, GIMAP8, PBXIP1, ZDHHC23, EIF3H, NPIPB13, PIK3R6,
ICOS, GDPD5, CD79A, CFAP44, FAM241A, ZNF419, HID1, DCAF5, AK9, CDC42SE2, CTHRC1, ZNF57, ADGRG3, IQGAP2, PHACTR3, TBC1D1, CISH, EVI2B, KYNU, DNMT3A, HKDC1, DOCK8, GDF11, BAZ2B, JPH1,
MCC, CTDSP2, PPP1R3E, PRKCE, ZNF658, STAT6, CLSTN1, COL7A1, TPT1, RNLS, PLEKHM1, PHF11, GRAP2, SNPH, TBC1D9, IFIT2, ORMDL3, HLF, ST3GAL5, ZNF613, MVP, VPS37B, NTSR1, DYNC2I1, TENM1,
FREM3, MAST4, ACBD4, SLFN12L, BIN2, POLR2J3, SUOX, PAFAH2, SPRING1, SLX4IP, RBM5, ALAD, RNF215, KCNK1, APOBEC3F, LITAF, HHIP, RGPD3, NFATC1, NEGR1, PCDHA6, TAPBPL, ABCC5, DHRS3, CRY2,
ATXN7L1, CTSK, STOM, ATP10D, SORBS2, ZNF491, PRDM1, PCSK4, ZNF814, ZNF75D, GPRIN3, VPS35L, KCTD1, HMBOX1, MRC2, MFHAS1, SLFN12, MICAL3, TAF7, CASP10, ACD, EML6, CASP8, BPTF, RHOH,
BBS2, HLA-E, DDIT4, TFPI, MAB21L3, ARHGEF6, FAM135A, DDX60L, TRIM66, PITPNC1, ADGRA3, GPR153, TTR, TRAF3IP3, CCDC136, ADAM22, MANBA, ZNF211, CLSTN3, PARP14, HERC6, RNASET2, ZNF266, C8orf58, AVIL,
EIF4B, GPR68, RORA, INPP4B, NDN, SOCS6, RHOF, TESC, ZNF26, PIK3IP1, ABHD18, CYP2U1, CELF5, TBCK, BCL2, TRIM71, ANKZF1, UBASH3B, NCKAP1L, ERGIC1, DPF3, ZNF226, FMNL3, C1QTNF3, GYPC,
CPT1A, SYNJ2, ARHGAP31, PEX5L, CD55, PRKAR2A, ZNF518B, KIAA0513, ZNF558, EFCAB14, EFR3A, MOB3C, RPS26, ABCD2, SIX3, CLEC1B, BTG2, DDX17, SPDYE16, SLC13A4, GOLGA8B, RPS4Y1, TRAF5, KRABD2, GUCY1A1,
ITGAL, MARCHF9, HLA-DQA1, ARRB1, ANKRD33B, CD53, ZNF418, LMO2, USP43, TXLNB, DOK4, IKZF3, MICAL1, PDK2, GIMAP7, HEMGN, VAMP5, ENTPD4, STAT2, SCN2A, KCNA3, SCGB3A1, SLC46A3, HGSNAT, MYO5A,
CEP95, ZNF664, AKNA, SEMA3E, ACSS2, MCHR1, SMAD6, GUCY1B1, BMPR2, KDM4C, PLEKHB1, MORC4, NLGN4Y, TOGARAM2, STARD5, PDE9A, ZNF10, NPAS2, NPIPB15, TINAGL1, FKBP5, SIGLEC12, SPTA1, SLC25A20, PIK3R5,
TREML2, CAPRIN2, PLGLB1, ZNF737, CHST12, POF1B, PEX2, HSF4, KDM5D, ADAM19, SLC39A11, PXK, KAT2B, DPEP1, SLC60A2, POLR3GL, SPON2, OAS2, STRADA, CASTOR1, BATF, ERC2, MAN2B2, KDM3A, SLAMF6,
LGALS8, DNAH17, GASK1A, SERPINF1, GLIPR1, PRKCQ, GMIP, EPAS1, ARHGAP26, TSPAN7, ZNF761, ADGRG1, SOAT2, ADAMTS6, SYNE2, ERG, LPAR1, ZNF224, RAB37, ZNF605, AACS, RPL22L1, RAB11FIP1, ZSCAN18, ANKRD36,
SCART1, ATP7A, HIVEP2, HOOK3, SEC14L1, UGP2, SEMA4D, PTGER4, TNNT3, PLAAT4, RAB5B, EXOC6B, TMEM248, NPIPB4, ARAP2, STN1, RIPOR2, FLT4, NLRC5, FGD5, CDH4, HIVEP3, SLC35E3, RBL2, LRRC37A3,
SERPINB1, ETS1, SQOR, CAPN5, KCTD19, GBP1, KCTD3, ORAI1, RNF213, CD96, PREX1, PSG1, CNN2, FCMR, GRK5, ALOX5AP, TTYH2, LAX1, NUDT7, GABRA5, SPON1, DHRS7, ZNF439, TRAM1L1, TDRD9,
ZC3H6, SAP30L, LZTS1, PDLIM5, IKZF4, TRIM38, RCBTB2, DENND5A, SOCS2, ZFC3H1, TXK, ZNF528, CPNE3, HOXB3, MAN1A2, ACOT9, FAM228B, HACD4, ADGRG5, ZNF160, CYFIP2, NMRK1, IL18R1, TCP11L2, DUSP6,
PTPRA, FBXO15, GAL3ST4, SP140, SPRY1, JAK1, ARID5B, RBMS1, TPST2, PACSIN1, NLRP1, LRRK1, CYP4V2, OR5AS1, ATM, PALM2AKAP2, CD48, TRIM21, ENTHD1, NEXN, CD37, TNFSF4, CPLX1, TRIM8, IL16,
DAZAP2, STAT5A, ST3GAL1, MDM4, SULT1B1, GABBR1, PLGLB2, SIRAL2, TMT1A, ZNF175, MLYCD, FASN, LIAT1, NDRG1, GIMAP5, NABP1, PLPP5, ARPC4-TTLL3, PRSS21, PDE7A, DFFB, RHOBTB1, SYT1, PRKCH, P2RX5,
KLKB1, SLFN5, OR14J1, RENBP, CR2, MON2, CARD11, SMPD1, SYCP2, TAGAP, FGL2, PAG1, SMAP2, PODN, RAP1GAP, ARHGEF3, IPCEF1, DNASE1, RPAP2, RUNX2, SIDT2, FLCN, PIK3R1, GIMAP4, DNAJB2,
ZBTB20, GYG2, CD8A, MBD5, TSPYL5, GAB3, ATP8A1, TRIM52, CEP112, ZFP2, SYNE1, RCSD1, TXNIP, ADARB2, PLEKHA2, SIDT1, ANKEF1, RDH10, PRR33, JDP2, NUGGC, ZBTB7C, SHISA2, RNF138, RSRP1,
USP20, AFF2, CCDC92, ZSCAN30, HELB, ATP10A, BCL2A1, TNFSF8, STK10, FNBP4, CASP4, ATL3, OGA, NFATC2, GOLGA1, GNPTAB, RGPD5, MXD4, RASSF2, JAKMIP1, CLIC5, PECAM1, EFHC1, XAF1, SRXN1,
GRAPL, SEC31B, RGS3, ATXN7L3B, APLN, VNN2, CHFR, ANKRD36B, MAPK11, ZNF548, ZNF215, ZNF827, CA6, NBPF10, SRSF5, CUX1, DOCK11, WIPF1, TRIM22, RAB32, PCSK7, SLC35E2B, CD99, CD52, PDPK1,
TMEM254, CD2, CYTH1, BTG1, ADAMTS1, SLA2, SLC4A4, IGBP1, SCN7A, NMNAT3, SIGLEC6, GIMAP6, ZNF496, MDGA1, ACVR1, TMEM154, CCDC191, LDLRAD4, KCTD21, PABPC4L, CUBN, TEP1, PGPEP1, HVCN1, ZNF347,
UTY, MAN1A1, NFKB1, SUSD6, PYHIN1, MYO1G, CYSLTR1, ACAD11, UBA7, PRDM8, SIPA1L3, NOL3, ANKRD44, MLLT3, APBA2, AZIN2, ASTN2, P2RX4, IQCF3, LONRF2, CORO2A, ACAD10, TTLL3, SEC61A2, SLC12A6,
PLXDC1, KCNC3, SKAP1, FSIP2, TTC17, ACOX1, EOMES, CD84, LONP1, HELZ, RSPH3, YPEL3, OGDHL, NOPCHAP1, PNKD, KCNAB2, PLCB2, LCP2, CDH23, FLII, PLXNA4, CDK5RAP3, ATOSA, RALB, NIPAL3,
LSP1, NDST3, APOL6, GNG2, GAB2, PON1, ADA2, TRIM56, GSDMB, LRIG1, PLIN2, LFNG, PNMA2, MTSS1, BHLHE40, RGPD6, GIMAP1, OXNAD1, RAB44, ARAP1, CDKL1, ASB8, AGBL2, ADGRE5, ZNF225,
ZCCHC14, P2RX7, SLC6A16, EPHX2, TTC39B, MTURN, OPTN, IKBKB, KLF8, MPIG6B, PGGHG, CTSS, RETREG1, ZNF665, FER, MIPOL1, COTL1, FBN1, ESYT2, ERN1, YPEL5, SYNE3, AMPH, LY96, MAP2K6,
PCDH10, BMF, ITGA1, LAPTM5, JAKMIP2, IGFL4, APOBEC3D, ARID3B, STAC3, ZNF891, ADAMTS10, ANKRD13A, DOCK7, ENPEP, IFIH1, NBEAL1, GBP4, LRRN1, POLR2J2, ANGPT1, ISG20, ANKRD36C, SRY, AKAP13, ZNF585B,
BNIP3, KLHL6, CSAD, ZFP36L2, ZNF780B, ALPK1, POLG2, BRD10, ZNF776, ALS2, VSIR, RASGRP1, LIF, RASA3, CALCOCO1

Down-regulated or lower (1553):
AAGAB, AAMP, AARS1, ABCA5, ABCF1, ABHD17C, ABHD3, ACAA2, ACOD1, ACOT7, ACSL3, ACTL6A, ACTN1, ADAM9, ADAMTS17, ADNP2, ADRM1, ADSL, ADSS2, AEN, AFF1, AFG2B, AFG3L2, AFMID, AGBL5,
AGPS, AHCTF1, AHCY, AHCYL1, AHSA1, AIF1, AIFM1, AIMP2, AK1, AK2, AKAP1, AKIRIN1, AKR1B1, AKR1C3, AKR7A2, ALAS1, ALDH18A1, ALDH1B1, ALDH3A2, ALDH9A1, ALG3, ALG5, ALG8, ALYREF, AMOTL1,
ANAPC1, ANAPC11, ANLN, ANP32A, ANP32B, ANP32E, ANTXR1, ANXA1, ANXA2, ANXA7, AP1G1, AP1S1, AP2B1, AP3B1, AP3B2, APBB1IP, APEX1, APLP2, APP, AQR, ARCN1, ARF4, ARHGAP11A, ARHGAP19, ARHGEF11,
ARHGEF39, ARK2C, ARL6IP1, ARL6IP6, ARMC8, ARPC1A, ARPC5L, ARPP21, ASAP2, ASCC3, ASF1A, ASS1, ATAD2, ATAD3A, ATAD5, ATF4, ATF5, ATIC, ATL2, ATP11C, ATP13A3, ATP1B3, ATP2A2, ATP5F1A, ATP5F1B,
ATP5F1C, ATP5F1E, ATP5IF1, ATP5MC1, ATP5MC3, ATP5MF, ATP5PF, ATP5PO, ATP6V1B2, ATRAID, ATRN, ATXN10, ATXN1L, AUNIP, AURKA, AUTS2, AVL9, B2M, B3GAT1, B4GALT5, BACH2, BAG2, BAIAP2, BANF1, BAZ1A,
BAZ1B, BCCIP, BCHE, BCL11A, BCL11B, BCLAF1, BDH1, BDP1, BEX3, BICD2, BID, BLMH, BMP4, BMS1, BOLA3, BRCA1, BRCA2, BRD7, BRIX1, BTBD1, BTBD3, BTG3, BTN3A3, BUB1, BUB1B,
BUB3, BUD13, BUD23, BYSL, BZW2, C12orf75, C17orf58, C1orf198, C1QBP, C21orf58, C5orf22, CA8, CABLES2, CACHD1, CACYBP, CALM1, CALU, CAND1, CANX, CAPRIN1, CBX1, CCDC47, CCDC50, CCDC86, CCHCR1,
CCNA2, CCNB1, CCNB2, CCND3, CCNE1, CCNE2, CCNH, CCNJ, CCP110, CCT2, CCT3, CCT4, CCT5, CCT6A, CCT7, CCT8, CCZ1B, CD1B, CD1C, CD1D, CD1E, CD4, CD44, CDC123, CDC20,
CDC23, CDC25A, CDC42BPA, CDC45, CDC5L, CDC6, CDC7, CDCA2, CDCA4, CDCA5, CDCA7, CDCA7L, CDCA8, CDIP1, CDK1, CDK12, CDK4, CDK7, CDK8, CDKN2C, CDR2, CEBPG, CEBPZ, CENPA, CENPF,
CENPH, CENPN, CENPO, CENPU, CENPVL3, CENPW, CEP128, CEP170, CEP76, CEP85, CETN2, CFDP1, CHAF1A, CHAF1B, CHAMP1, CHCHD2, CHCHD3, CHCHD4, CHD7, CHEK1, CHEK2, CHRNA3, CIAO2A, CIAO2B, CIB1,
CIP2A, CKAP5, CKS1B, CLASP2, CLIC1, CLMN, CLNS1A, CLPX, CLSPN, CMSS1, CNBP, CNOT1, CNOT9, COA3, COA7, COASY, COMMD4, COPS3, COPS6, COQ8A, COX17, COX5A, COX6C, COX7B, COX7C,
COXFA4, CPAP, CPSF2, CPSF3, CPVL, CRK, CRLS1, CRNKL1, CRYBG1, CRYBG3, CSDE1, CSE1L, CSNK2A2, CSNK2B, CSTF1, CSTF2, CTCF, CTDSPL2, CTNNAL1, CTNNB1, CTNNBL1, CTPS1, CUTA, CYB5A, CYB5B,
CYP1B1, DAAM1, DAB2IP, DAD1, DARS2, DAZAP1, DBNDD2, DCAF1, DCAF12, DCLRE1B, DCTPP1, DDI2, DDIAS, DDX1, DDX18, DDX20, DDX24, DDX27, DDX39B, DDX3X, DDX46, DDX47, DDX49, DDX50, DDX52,
DDX56, DEK, DENND6A, DEPDC1B, DHCR24, DHFR, DHX15, DHX29, DHX33, DHX35, DHX8, DHX9, DIAPH3, DIS3L, DKC1, DLAT, DLGAP3, DLGAP5, DLST, DNAAF3, DNAAF5, DNAJA1, DNAJA2, DNAJA3, DNAJA4,
DNAJB11, DNAJC11, DNAJC15, DNAJC2, DNAJC5, DNAJC7, DNAJC8, DNAJC9, DNM1, DNMT1, DNTT, DNTTIP1, DNTTIP2, DONSON, DPAGT1, DPEP2, DPH2, DPH6, DPY19L1, DSCC1, DSN1, DTL, DUSP10, DUT, DYM,
DYNC1LI1, DYNLL1, DYNLT3, E2F2, E2F3, E2F6, E2F7, E2F8, EARS2, EBNA1BP2, EBPL, ECD, ECHS1, ECM1, ECT2, EEF1E1, EFNB2, EFTUD2, EHD4, EID2, EIF2B3, EIF2S1, EIF2S2, EIF3B, EIF3I,
EIF3J, EIF4A1, EIF4A3, EIF4G1, EIF4G3, EIF4H, EIF5AL1, EIF6, ELAC1, ELAPOR2, ELAVL1, ELOA, ELOVL4, ELP2, EMD, EME1, EML4, ENDOD1, ENGASE, ENOPH1, ENPP1, ENSA, EPDR1, EPHB6, EPOP,
EPRS1, ERAP2, ERG28, ERH, ERLIN1, ESD, ETF1, ETFA, ETV5, EWSR1, EXO1, EXOC6, EXOSC10, EXOSC2, EXOSC8, EXOSC9, EZH2, FABP5, FAF1, FAHD1, FAM107B, FAM216A, FAM53C, FAN1, FANCA,
FANCC, FANCD2, FANCI, FARSB, FASTKD4, FBL, FBXO22, FBXO5, FDPS, FECH, FEM1B, FEN1, FGFR1, FGR, FIGNL1, FIRRM, FKBP1A, FKBP3, FKBP4, FLNB, FNDC10, FOCAD, FOXM1, FOXRED2, FSTL1,
FTL, FTSJ1, FUBP3, FUS, FXN, FXYD2, FZD9, G6PC3, GALNT11, GALNT12, GALNT15, GAR1, GARS1, GART, GAS2, GAS7, GATD3, GBE1, GCAT, GCHFR, GEMIN4, GEMIN5, GET3, GFPT1, GGA2,
GGCT, GHITM, GID8, GINS1, GINS2, GINS3, GJD3, GLB1L2, GLCCI1, GLCE, GLOD4, GLRX3, GLRX5, GMNN, GMPS, GNAS, GNB1, GNB5, GNG4, GNL1, GNL2, GNL3, GNPAT, GOLIM4, GOLM1,
GOT2, GPATCH4, GPD2, GPN1, GRID1, GRN, GRPEL1, GRPEL2, GSE1, GSTCD, GSTM3, GSTO1, GTF2F2, GTF3A, GTF3C4, GTF3C5, GTF3C6, GTPBP4, GTSE1, GZF1, H2AZ1, H2AZ2, H3-3B, HACD3, HAUS1,
HAUS2, HAUS4, HAUS7, HAUS8, HBS1L, HCCS, HDAC1, HDAC2, HDDC2, HDGF, HDLBP, HEATR1, HECTD1, HENMT1, HIF1A, HIRA, HJURP, HMG20A, HMGA1, HMGA2, HMGB1, HMGB2, HMGB3, HMGCR, HMGN2,
HMGN5, HMGXB4, HNRNPA2B1, HNRNPAB, HNRNPC, HNRNPDL, HNRNPF, HNRNPK, HNRNPL, HNRNPM, HNRNPR, HNRNPU, HS3ST3B1, HSBP1, HSD17B8, HSP90AA1, HSP90AB1, HSP90B1, HSPA14, HSPA4, HSPA5, HSPA8, HSPA9, HSPD1, HSPE1,
HTATIP2, HTATSF1, HYAL2, IARS1, IARS2, ICE1, ICMT, ID2, ID3, IDH3A, IFFO2, IFI16, IFRD1, IFRD2, IGF1R, IGF2BP3, IGFBP4, IGLL1, IL26, IL7R, ILF2, ILF3, IMMT, IMPA2, IMPDH2,
ING1, INO80, INO80C, INTS14, IPO11, IPO4, IPO5, IPO9, IQCB1, IREB2, ISOC1, IST1, ITGB1BP1, ITPRID2, ITPRIPL1, IVD, IWS1, JADE1, JADE3, JPT1, JPT2, KARS1, KBTBD11, KCMF1, KCNH8,
KCTD20, KCTD9, KDELR2, KDM1A, KDM5B, KDSR, KEAP1, KHDRBS1, KIAA1671, KIF11, KIF15, KIF16B, KIF20A, KIF23, KIF2A, KIF2C, KIF4A, KIF5B, KIF5C, KIFC1, KIRREL1, KLHL21, KNOP1, KNSTRN, KPNA2,
KPNB1, KREMEN1, LAMTOR5, LANCL2, LAP3, LAPTM4A, LARS1, LARS2, LCLAT1, LDAH, LDHA, LDHB, LDHD, LDLR, LEO1, LIN9, LMAN1, LMNB1, LMO4, LOC102724023, LRIF1, LRIG1, LRIG3, LRP12, LRP8,
LRPPRC, LRR1, LRRC42, LRRC59, LSM12, LSM14B, LSM3, LTV1, LYAR, LYST, LZTFL1, MAFG, MAGEF1, MAGOHB, MANEAL, MANF, MAP3K1, MAP4K4, MAPK6, MAPRE1, MAPRE2, MARCKSL1, MARS1, MARVELD1, MAT2A,
MBD4, MCCC2, MCFD2, MCM10, MCM3, MCM4, MCM5, MCM6, MCM7, MCM8, MCMBP, MCUR1, MDH1, MDH2, MEAF6, MED20, MED22, MED27, MED6, MELK, MEX3A, MEX3C, MFN2, MGST3, MICB,
MICU1, MIMS1, MIPEP, MIS18A, MIURF, MKI67, MLH1, MLLT11, MMADHC, MND1, MORF4L1, MORF4L2, MPHOSPH10, MRGBP, MRM3, MRPL1, MRPL11, MRPL19, MRPL21, MRPL24, MRPL3, MRPL35, MRPL37, MRPL39, MRPL40,
MRPL46, MRPL47, MRPL51, MRPL52, MRPL9, MRPS15, MRPS16, MRPS5, MRTO4, MSANTD3, MSH2, MSH6, MSL1, MT2A, MTAP, MTHFD1, MTHFD1L, MTHFD2, MTREX, MTRR, MTX3, MXI1, MYB, MYBL2, MYC,
MYH10, MYL12B, NAA15, NAA25, NAA50, NAE1, NAGA, NAMPT, NANP, NAPG, NARS1, NASP, NAT8, NCAPD3, NCAPG, NCAPG2, NCAPH, NCBP1, NCKAP1, NCOR2, NCS1, NDC1, NDC80, NDRG2, NDUFA1,
NDUFA6, NDUFAB1, NDUFAF2, NDUFAF3, NDUFAF4, NDUFB4, NDUFS1, NDUFS4, NDUFS5, NDUFS6, NDUFV2, NEIL3, NEK2, NELFCD, NELFE, NEO1, NETO2, NEXMIF, NF1, NGRN, NIBAN1, NIF3L1, NIP7, NIPSNAP2, NIT2,
NLE1, NLN, NLRP2B, NME1, NNT, NOL10, NOL8, NOLC1, NOM1, NOP10, NOP14, NOP16, NOP56, NOP58, NPM1, NPM3, NPR2, NPTN, NR1D2, NRDC, NREP, NRIP1, NSF, NSFL1C, NSMCE4A,
NSUN2, NTHL1, NUCKS1, NUDC, NUDCD1, NUDT15, NUDT19, NUDT5, NUF2, NUP133, NUP153, NUP155, NUP160, NUP188, NUP205, NUP35, NUP43, NUP50, NUP58, NUP88, NUP93, NUSAP1, NUTF2, OAT, OBI1,
OGFOD1, OGN, OIP5, ORC3, ORC6, OXCT1, OXSR1, PABPC4, PACSIN2, PAF1, PAICS, PAIP1, PALB2, PALS2, PANK1, PARK7, PARL, PARP1, PARP2, PBDC1, PBK, PBRM1, PCBP1, PCBP3, PCDHB11,
PCK2, PCLAF, PCMT1, PCNA, PDAP1, PDCD2L, PDCD6IP, PDCL, PDE3B, PDGFC, PDHA1, PDHB, PDIA3, PDIA4, PDIA6, PDLIM7, PDP2, PDS5B, PDSS1, PEBP1, PEF1, PELI1, PELO, PER3, PFDN2,
PFDN6, PFN2, PGAM4, PGK1, PGM2, PGRMC1, PHB1, PHF21B, PHF5A, PHGDH, PHKA1, PHYH, PIGU, PIGW, PIK3AP1, PIK3R3, PITHD1, PKM, PKP1, PLAA, PLAU, PLCB1, PLEKHG1, PLIN4, PLPP1,
PLS1, PLXNB1, PM20D2, PMAIP1, PMEPA1, PMPCB, PNN, PNO1, PNPT1, POC1A, POFUT1, POLA1, POLD2, POLD3, POLDIP2, POLE2, POLE3, POLR1A, POLR1B, POLR2H, POLR3K, POMP, PON2, POU3F2, PPA1,
PPIA, PPIE, PPIF, PPIH, PPIL1, PPIP5K1, PPM1G, PPP1R8, PPP2R1B, PPP3R1, PPP4R1, PPRC1, PPY, PRADC1, PRC1, PRDM13, PRDX1, PRDX2, PRDX3, PRDX4, PRELID1, PRELID3B, PRG2, PRIM2, PRKDC,
PRMT1, PRMT3, PRMT5, PRNP, PRPF19, PRPF38B, PRPF4, PRPS1L1, PSAT1, PSMA1, PSMA2, PSMA4, PSMA5, PSMA6, PSMA7, PSMB1, PSMB2, PSMB3, PSMB5, PSMB6, PSMB7, PSMB8, PSMB9, PSMC1, PSMC2,
PSMC3, PSMC3IP, PSMC4, PSMD1, PSMD11, PSMD13, PSMD14, PSMD2, PSMD3, PSMD7, PSMD8, PSME1, PSME3, PSME4, PSMG1, PTMA, PTPN12, PTPRG, PTPRM, PTPRU, PUDP, PUM2, PUM3, PUS7, PWP2,
QSER1, QTRT2, RAB11A, RAB33B, RAD18, RAD21, RAD23A, RAD23B, RAD51, RAD54L, RAG1, RAI1, RAN, RANBP1, RANBP9, RAPGEF5, RARS1, RBBP7, RBBP8, RBBP9, RBFA, RBFOX2, RBM17, RBM3, RBM8A,
RBX1, RCAN2, RCC1, RCOR1, RDX, REPS1, RFC2, RFC3, RFC4, RFC5, RFWD3, RFX2, RHOA, RIMKLA, RIOK1, RLIM, RMND5A, RNASE1, RNASE7, RNASEH1, RNASEH2A, RNASEH2B, RNF103-CHMP3, RNF181, RNF5,
RNMT, RNPEP, RNPS1, RORB, RORC, RPA3, RPF2, RPGRIP1L, RPIA, RPL14, RPL22, RPL35, RPL36, RPL4, RPL7L1, RPN1, RPN2, RPP30, RPP40, RPRD1A, RPRD1B, RPS12, RPS17, RPS21, RPS24,
RPS7, RRAD, RRM1, RRM2, RRN3, RRP12, RRP1B, RSL1D1, RTCB, RTF1, RTF2, RTN4, RTRAF, RTTN, RUBCNL, RUSC1, RUVBL1, RUVBL2, S100A10, S100A11, S100A4, S100A6, SAAL1, SACK1D, SAE1,
SALL2, SALL3, SAMM50, SAPCD2, SARS1, SARS2, SASS6, SATB1, SBDS, SCAF4, SCCPDH, SCML2, SCRN1, SDC3, SDE2, SDHA, SDHB, SDHC, SEC11C, SEC13, SEC14L3, SEC23A, SEC23B, SEH1L, SELENOI,
SELENOS, SELL, SEM1, SEMA3G, SEPHS1, SEPTIN11, SEPTIN3, SERBP1, SERF2, SERPINB9, SET, SETD7, SF3A3, SF3B3, SF3B6, SFMBT2, SFPQ, SFXN1, SH3BP5, SH3GL3, SH3TC1, SHCBP1, SHMT1, SHMT2, SHQ1,
SIN3A, SIRT1, SKA1, SKA3, SKI, SKIC8, SLAIN1, SLBP, SLC16A1, SLC19A1, SLC1A5, SLC25A15, SLC25A17, SLC25A21, SLC25A37, SLC25A5, SLC29A1, SLC30A6, SLC38A1, SLC38A5, SLC39A6, SLC39A7, SLC39A9, SLC3A2, SLC44A1,
SLC5A6, SLC66A2, SLC6A6, SLC6A9, SLC71A2, SLC7A1, SLC7A3, SLF2, SLFN11, SLIRP, SMAD3, SMAD5, SMARCA2, SMARCC1, SMC1A, SMC3, SMIM15, SMPD3, SNAPC1, SND1, SNRK, SNRNP25, SNRNP40, SNRPA, SNRPA1,
SNRPB, SNRPB2, SNRPC, SNRPD2, SNRPD3, SNRPE, SNU13, SNX1, SNX5, SOAT1, SOAT2, SOD1, SOD2, SORD, SPAG5, SPAG9, SPC25, SPCS1, SPDL1, SPRED2, SPRY4, SPTLC1, SPTY2D1, SRMS, SRP14,
SRP72, SRPK1, SRPK2, SRPRB, SRR, SRSF1, SRSF2, SRSF3, SRSF4, SRSF7, SRSF8, SS18, SS18L1, SSBP2, SSRP1, SSX2IP, ST13, STARD3NL, STARD7, STAU1, STIP1, STK26, STK32B, STMN1, STOML2,
STRN, STS, STT3A, SUCLA2, SUCLG1, SUCLG2, SUMO2, SUPT16H, SUPV3L1, SUV39H2, SYNC, SYNCRIP, SYNGR1, TAF15, TAF1A, TAF4, TAGLN2, TALDO1, TANC1, TARDBP, TARS1, TASOR2, TASP1, TBCA, TBX18,
TCEAL4, TCEAL9, TCERG1, TCF12, TCFL5, TCP1, TENT5C, TES, TEX15, TFAM, TFDP1, TFDP2, TFRC, THOC1, THOC3, TICRR, TIMCC, TIMELESS, TIMM17A, TIMM21, TIMM23, TIMM44, TIMM50, TIMM8B, TIMP2,
TK1, TKT, TMA16, TMCO4, TMED8, TMEM106C, TMEM131L, TMEM147, TMEM183A, TMEM231, TMEM245, TMEM38B, TMEM97, TMOD3, TMSB15B, TMSB4X, TMX4, TNFRSF21, TNIK, TNPO3, TOMM20, TOMM22, TOMM34, TOMM40, TOMM5,
TOMM6, TOMM70, TOP1, TOP2A, TOP2B, TOPBP1, TOX4, TP53BP1, TP53BP2, TPD52L2, TPGS2, TPI1, TPM3, TPX2, TRAF4, TRAIP, TRAM2, TRAP1, TRIM27, TRIM44, TRIP13, TRMT11, TRMT6, TSLIG3A, TSPAN3,
TSPAN6, TSR1, TTC4, TTF1, TTI1, TTK, TUBA1A, TUBB, TUBB4B, TUBGCP3, TUBGCP5, TUFM, TXN2, TXNDC12, TXNDC5, TXNL1, TXNL4A, TXNRD1, TXNRD3, TYMS, U2AF1, U2SURP, UAP1, UBA2, UBB,
UBE2C, UBE2E3, UBE2G2, UBE2T, UBL4A, UBQLN1, UBR7, UBXN10, UBXN7, UCK2, UEVLD, UHRF1, UMPS, UNC13B, UNG, UQCR10, UQCRC1, UQCRC2, UQCRFS1, UQCRH, UQCRQ, URB2, URI1, USP1, USP14,
USP24, USP32, USP37, USP39, USP49, UTP11, UTP18, UTP25, UTP6, UXT, VAPA, VAPB, VCL, VCP, VDAC1, VDAC2, VIM, VKORC1L1, VOPP1, VPS35, VRK1, WARS1, WASF1, WBP11, WDCP,
WDHD1, WDR12, WDR4, WDR43, WDR48, WDR5, WDR54, WDR62, WDR74, WDR75, WDR76, WEE1, XPO4, XPO5, XPO7, XPOT, XRCC2, XRCC5, XRCC6, XRN2, XTBD1, YARS1, YBX1, YBX3, YEATS4,
YME1L1, YRDC, YTHDF1, YWHAE, YWHAG, YWHAH, YWHAQ, YY1, ZBTB21, ZCCHC2, ZEB2, ZFR, ZIC2, ZMYND19, ZMYND8, ZNF106, ZNF217, ZNF22, ZNF232, ZNF239, ZNF473, ZNF629, ZNF697, ZNF714, ZNF821,
ZSWIM6, ZWILCH, ZWINT

Study: GSE182680, GSE182683
